Set: Azithromycin-225 mg/kg in Water-Rat-Liver-5d
Species: Rattus norvegicus
Database: Enrichr library DrugMatrix
Set type: genes differentially expressed in rat or human cells and tissues after a compound
Resource: https://ntp.niehs.nih.gov/drugmatrix/

Up-regulated or higher (304):
Abhd14b, Acaa1b, Acad8, Acox1, Acox2, Acp3, Acsl4, Adh1c, Agxt2, Aif1, Akr1c14, Akr1d1, Alb, Amacr, Ammecr1l, Apoa1, Apoa2, Arf4, Arf5, Arl1, Atp5mc1, Atp5mc2, Atp5pb, Atp5po, Atp6v0b,
Atp6v1a, Atp6v1c1, Baat, Bach1, Bet1, Bloc1s2, Bsg, Btbd2, C1qa, C1qb, C1qbp, C1qc, C1s, C4bpa, C5h1orf50, C9, Ccs, Cd302, Cd53, Cd74, Cfi, Ciao2a, Ciapin1, Cideb, Cisd1,
Cisd3, Cldn3, Clu, Cmc1, Coa5, Col18a1, Comt, Copb2, Cope, Cops9, Cox7a2l, Cp, Cpb2, Cpn1, Cpt1a, Crem, Csad, Csde1, Cstb, Cth, Ctsc, Ctsh, Ctss, Cxxc5, Cyp1a2,
Cyp2a2, Cyp2c22, Cyp2e1, Cyp51, Ddx6, Desi2, Dhrs1, Dio1, Dnajb9, Dnajc3, Dnase1l3, Eci3, Eef1b2, Egfr, Eif2s1, Eif4a1, Emc3, Enpp2, Epcam, Erlin1, Erp29, F5, Fabp7, Fah, Farsb,
Fgb, Fkbp11, Fkbp1a, Fmo3, Fn1, Fth1, Fxyd2, G0s2, G6pd, Gabarap, Gda, Gemin6, Glyatl2, Gne, Gnpnat1, Grhpr, Gstm1, Gsta3, Gstt3, Gtf2b, Hacd2, Hacl1, Hadhb, Hand1, Herpud1, Hmgcs1,
Hmox1, Hnrnpf, Hnrnpk, Hoga1, Hp, Hpn, Hsd17b2, Hsd17b6, Hsd3b7, Hspa13, Hspa8, Iah1, Id3, Idi1, Ipo7, Irf1, Isyna1, Itm2c, Kansl2, Kif2c, Pnp, Klkb1, Lamp1, Lamp2, Lamtor1,
Lcat, Lcn2, LOC100910973, LOC120101643, LOC302085, LOC679725, LOC690768, Lrp1, Ly86, Lyz2, Maf1, Manf, Map2k5, Mat2b, Mpc1, Mrfap1, Msmo1, Mterf4, Mtor, Mxd4, Naxe, Ndufb8, Nedd4, Nedd8, Nit2,
Nme1, Npc2, Npm1, Nr1h4, Nrep, Nsdhl, Orm1, P4hb, Pbld1, Pdia3, Pdia4, Pemt, Pfdn5, Pfkfb1, Pgrmc1, Plaat3, Plac8, Plau, Plpp3, Pnpt1, Polr2c, Polr2i, Ppa1, Ppp1ca, Ppp1cc,
Ppp2r1b, Prdx1, Prdx2, Prdx4, Prkd3, Proc, Prodh2, Prph, Psma2, Psmb10, Psmb3, Psmb9, Psmc2, Psmd6, Psme1, Pts, Rarres2, Retsat, RGD1561181, RGD1565157, Rheb, Rnaset2, Rpl18, Rpl29, Rpl32,
Rps17, Rps20, Rps3a, Rraga, RT1-Da, RT1-DMb, S100b, Sar1b, Sc5d, Scp2, Sdc2, Sdf2l1, Sec11a, Sec22b, Selenop, Sephs2, Serp1, Serpina10, Serpina3m, Serpina3n, Serpind1, Serping1, Sigmar1, Sirt7, Slc10a1,
Slc17a5, Slc22a7, Slc25a20, Slc25a30, Slc27a2, Slc2a2, Slco1a1, Slpi, Smim14, Smpd1, Spcs3, Src, Srsf5, Stap2, Stat1, Stat3, Stmp1, Sult1b1, SULT1C1, Sult1e1, Swi5, Tcea3, Thada, Tmbim6, Tmed10,
Tmed2, Tmed7, Tmem14c, Tmem176a, Tmem50a, Tmem9b, Tnfaip1, Tnfrsf9, Tnfsf12, Tpsb2, Tpt1, Trappc6a, Tst, Tuba1b, Txn1, Txnip, Tyrobp, Ubl4a, Ugp2, Ugt2b15, Unc50, Unc5a, Uso1, Vps25, Wfdc2,
Yipf5, Yrdc, Ythdf3

Down-regulated or lower (296):
Gc, Snw1, Pgap6, Acy1, Dgat2, Mfn2, Cdo1, Babam2, Selenbp1, Pop5, Slc22a1, Gsta2, Pld2, Bkgd, Chkb, Tfrc, Ethe1, Gnmt, Sypl1, Gars1, Shmt2, Ghdc, Acads, Mrps33, Serpina3c,
Clta, Ldha, Mdh2, Mpp1, Fmo5, Apoc1, Hmgn1, Kank1, Rps6, Ei24, Fetub, Faap24, Plbd2, Lage3, Ltbp4, G6pc1, Popdc2, Mgst1, Guk1, Azgp1, C13h1orf115, Tsc22d1, Ywhah, Tmem205, Hspe1,
Pitpnb, Rps15, Mst1, Cyp2c6, Enpp3, HSD3B, Txndc15, Osbpl9, Tm9sf2, Ugdh, Osgin1, Otc, Vdac3, Slc39a8, Gckr, Mpnd, Acly, Pon2, Lhpp, Pck1, Chdh, Depp1, Plg, Asic3, Alcam,
Abcc6, Perp, Diaph1, Mrpl41, Mrps35, Hao2, Zfp36l1, Cdc50a, Cdc42, Gbe1, Slc6a13, Fos, Sult2a1, Mrps5, Irak1, Rbm8a, Eif5, Tmed9, Cox7b, Rbbp7, Inmt, Ssx2ip, Banf1, St3gal6, Vegfa,
Aspg, Mat1a, Dusp2, Acss2, Ndufb7, Itih3, Son, C3, Pmpca, Vtn, Uqcrc2, Fbxw5, Mgat4b, F10, Hal, Gpat4, Tacr1, Rpl23, Hmga2, Cyp2c11, Upb1, Pgk1, Mrps23, Psmb7, Cyp3a18,
Rbis, Araf, Sdhb, Psmd4, Acat1, Zfp260, Zfand6, Atp5mf, Peli1, Rnf10, Ldhal1, Rbp1, Mgat3, Cyp3a23-3a1, Gls2, Lypla1, Col4a1, Acaa2, Dhtkd1, Timm8a1, Capn15, Asgr1, Gamt, Gclc, Esd,
Ctdsp1, LOC100125365, Stt3b, Ip6k1, Ndufa5, S100a16, Pxmp2, Adora3, Icam1, Rnase4, Ppp1r3c, Ibsp, Mtarc2, Pgcka1, Phb2, Adtrp, Ca3, Shfl, Fmo1, Ehhadh, Mtarc1, Gclm, Pah, Tagln2, Aldh3a2,
Atp5f1d, Ephx1, Fabp1, Tsen34, Tmem256, Aifm1, Sars1, Hspb3, Dpp4, Furin, Cops6, Rpl39, Cela1, Crym, Rrp7a, Smad5, Plcg1, Spon2, Lipc, Med1, Pigr, Avpr1a, Aox1, Rab5if, Park7,
Pabir1, Vps51, Glod5, Acadl, Sert1, Kynu, Maob, Pon1, Sparc, Psmd2, Ddc, Stac3, Stard10, RGD1565889, Atp5f1a, Macrod1, Eln, Xpo7, Papss2, Fads1, Glul, Nlgn2, Gck, Ahcy, Tln2,
HIAT1, Mrps14, Pccb, Uqcrh, Apoa5, Chpt1, Cops4, Fasn, Rrbp1, Rida, Nnt, Ang, Nupr1, Insig2, Tsku, Cyp4f6, Rcbtb2, Pmvk, Rnasek, Psmb2, Tubb4b, RGD1564906, Mrpl15, Cxcl12, Snx2,
Acadm, Pecr, Eef2, Stard7, Akr7a3, As3mt, Apcs, Rps8, Cbs, Serpini2, Masp2, Fads2, Rpl10, Dcxr, Exosc5, Nr1h3, Cmbl, Msrb1, Mmp2, Gusb, Rai14, Echdc1, Ergic1, Ctsf, Sod1,
Cept1, Slc25a25, Cyp2f4, Lman1, Atp5mc3, Kcna2, Pnrc1, Urah, Hadh, Adi1, Cpq, Abcb11, Immt, Mif, Kmo, Mbl1, Hrg, Apoe, Memo1, Scn4a, Nptxr
